Organism: Homo sapiens
Source: Harmonizome dataset LINCS L1000 CMAP CRISPR Knockout Consensus Signatures
Set type: gene perturbation
Association: gene-gene associations by differential expression of gene A following perturbation of gene B
Measurement: gene expression by L1000 assay

Increased expression (243):
TLCD3A, SELENOP, HOPX, IMPA2, GSTP1, SERPINB9, TOX, GNAS, ABHD4, PBX1, LIMCH1, SERPINB5, TMEM45A, MXRA5, THY1, SCNN1A, CTSH, PNMA2, F13A1, SIRT3, TPSAB1, KIF2C, CYP1B1, CDC20, CFI,
KRT17, GPM6B, PCNA, ALCAM, TACSTD2, COL4A3, MARCKSL1, CTSV, LMO3, ADD3, MSLN, KRT7, GRIA2, PDGFD, TCN1, LTF, AKR1B10, IL32, CPA3, CPVL, S100A2, PRODH, CTSC, TSPAN8, DNAJA3,
SFRP1, IKZF1, MUC5B, NDUFA3, SDC1, SLC12A8, F5, KCNJ15, MMP7, RPS4Y1, PLAAT3, RPS5, ABCC3, KCNE4, IRS2, FSTL1, SEL1L3, CDKN2C, BMP2, SPRR1B, TNNC1, SYNDIG1, ARNT2, PRDX2, LYZ,
TNFSF10, CD99, IFRD2, CA12, FAM162A, DCLK1, INAVA, GPC3, ZNF395, PTGIS, SMCO4, TGFBI, TYMS, KRT6A, FGFR3, TMX4, DMAC2L, RARRES2, GJA1, SFTPB, KRT16, CX3CR1, CYP26B1, COL5A2, SOX9,
AKR1A1, RRAGA, ENO2, CD200, FEZ1, DDR2, DAD1, FUCA1, CRIP1, RUNX1T1, GOLGA8H, EIF1AY, EPHX1, GSTT1, BDH2, RASSF2, LRRC17, NFIB, SNX5, SPARC, TCEA1, CPS1, FBLN1, AHNAK2, TLE4,
CLIC3, EREG, MYL6B, GSTM3, COXFA4L2, RGS13, UBR4, COL15A1, ZBED2, ALDH3A2, SCEL, MOXD1, RNASET2, ACKR3, FIS1, GATM, OLFML2B, TRPC1, SERPINA1, BEX1, PTCH1, POU2AF1, C1R, COL5A1, ITM2A,
RAB25, DSP, HGSNAT, PLLP, POLR2L, SORD, GPX1, MRPL19, A2M, MAGT1, CDKN1C, L1CAM, MYO6, KCNN4, STK39, CHPT1, PPL, ALDH1A2, EHBP1, IGFBP5, HILPDA, TP53I3, BHLHE41, TBX3, NDUFC1,
TRAM1, SIDT2, GAS2, ALDH1A1, NKX2-1, LPAR1, MN1, NTRK2, ERBB2, PAK1, PLS3, HLA-DQB2, METTL17, ACSF2, KRT6B, CSTA, MARF1, GCH1, CD55, TMPRSS4, DNAJC12, F2RL1, MPZL2, LOXL2, PITX1,
THBS2, COL11A1, SRPX, IGSF1, MKNK1, CLIC5, MYBPC1, LY86, SFTPA2, CAPN3, CLEC11A, TRIM29, PPP2R2B, MAGED1, LAMB3, PEG10, PIGB, MTMR11, PSMB10, ANXA5, NUSAP1, HDAC4, DGLUCY, SLBP, SHTN1,
PTP4A2, NOTCH2, OGN, VAMP8, SLC2A1, CLEC7A, APLP2, PLAAT4, PARP2, H2AX, KRT10, CHCHD7, CXCL9, SLC75A1, NDRG1, MCM4, FGG, TM4SF4

Decreased expression (233):
RB1, SNAP25, IFIT1, CA2, LCN2, CHP1, MX1, SCGB2A1, BASP1, ISG15, TM4SF1, EXT1, CXCL1, TMEM158, STMN2, RELN, DUSP5, C1orf115, TBC1D9, IFI6, LSM5, TNNT1, APOD, AZGP1, OAS2,
IFITM3, GAD1, IFITM1, MT1F, MNAT1, NIBAN1, MT1M, SEMA4C, TXNDC9, TFPI2, SYT1, G0S2, IFI44, STK10, SERPINA3, KCND3, TSC22D1, CCN2, IFI27, CD9, INHBA, MT1G, IFI44L, MELK, HTATIP2,
CRYM, TSPAN12, MT1X, CXCL6, IFITM2, NEFH, SCARB2, DNAJC6, MSMB, MT1E, TPBG, RTN2, CNN1, AKAP8, KANK1, CD59, SRC, SPR, NSG2, INA, PYCARD, BTG1, MYO1B, PROM1, GABRP,
RPA3, TFRC, NOTCH1, TGFB1, RIDA, RGCC, CEP15, TSPYL5, SORBS1, PCLAF, SORBS2, CXCL8, LGALS2, FZD6, CPB1, CANT1, PAPSS2, ALDH1A3, RSAD2, SYNM, CYP3A4, SNX10, CDK17, IGFBP2, QPRT,
ARL4A, MRPL13, KAT2B, EIF5A, CRABP2, H2BC5, TDO2, MT1HL1, PID1, H2AC8, MOK, TARS1, MICAL2, RERE, ATP2B2, HOMER3, TPM2, GLRX2, ZIC1, SLC1A1, SLC39A6, LY96, POSTN, ANPEP, ATP6AP1,
GGH, GSN, BAMBI, SMURF2, LGALS4, CXCL2, TGM2, FOXD1, NRIP3, MMP12, NFE2L2, HMOX1, EDN1, TPM4, PRG2, CDH2, MYH11, GNE, SVIL, KDM5A, USP3, SGK1, HSPB1, ACKR1, OAT,
SNAI2, CXCL5, ACP2, TAGLN, HS2ST1, AKAP12, WIF1, H2BC12, ENC1, KRT23, AMOTL2, CDC42EP4, RUBCN, CRK, SATB2, GRB7, NR4A1, RIMS2, ATP6V1C1, PCK1, UTP14A, SPEN, FOLR1, SMAD3, HPX,
CDC42EP3, PODXL, STK26, KCTD5, BGN, FAM171A1, HMGCS2, NPTX1, FNDC3A, TENT5A, PRKACB, TFR2, CYTIP, IRF9, CEACAM1, QPCT, IFIH1, RND3, TRIB3, IQSEC1, PTPRC, AK1, FUT1, PSTPIP2, SIGIRR,
KRT19, TAGLN3, TGOLN2, CCNA2, CFB, PCSK1N, HAT1, EDNRB, FOXC1, HEY1, PKP2, ZBTB16, ITGA5, BEX4, PCLO, LAMP5, CHGB, HSD17B6, PRKAR2B, TCF21, NFATC3, SRGN, ELF5, LGALS1, MGLL,
EMP1, CBS, CALML4, ELOVL5, PCSK1, QSOX1, WIPI1, PTP4A1

Gene list: CYP1A1
cytochrome P450, family 1, subfamily A, polypeptide 1. This gene, CYP1A1, encodes a member of the cytochrome P450 superfamily of enzymes. The cytochrome P450 proteins are monooxygenases which catalyze many reactions involved in drug metabolism and synthesis of cholesterol, steroids and other lipids. This protein localizes to the endoplasmic reticulum and its expression is induced by some polycyclic aromatic hydrocarbons (PAHs), some of which are found in cigarette smoke. The enzyme's endogenous substrate is unknown; however, it is able to metabolize some PAHs to carcinogenic intermediates. The gene has been associated with lung cancer risk. A related family member, CYP1A2, is located approximately 25 kb away from CYP1A1 on chromosome 15. [provided by RefSeq, Jul 2008] (NCBI Entrez Gene Database, 1543)
Link: https://ncbi.nlm.nih.gov/gene/1543
